Organism: Homo sapiens
Source: Enrichr library LINCS L1000 Chem Pert
Set type: genes differentially expressed after treatment with a drug or compound
Resource: https://clue.io/

Up-regulated or higher (78):
- ACSF2 (acyl-CoA synthetase family member 2)
- ACTN2 (actinin alpha 2)
- ADRA1A (adrenoceptor alpha 1A)
- AKAP8L (A-kinase anchoring protein 8 like)
- AMOT (angiomotin)
- APEH (acylaminoacyl-peptide hydrolase)
- ATP11B (ATPase phospholipid transporting 11B (putative))
- AURKA (aurora kinase A)
- BSPRY (B-box and SPRY domain containing)
- C5 (complement C5)
- C6orf62 (chromosome 6 open reading frame 62)
- CCL25 (C-C motif chemokine ligand 25)
- CFAP410 (cilia and flagella associated protein 410)
- CFHR4 (complement factor H related 4)
- CHST5 (carbohydrate sulfotransferase 5)
- CLN5 (CLN5 lysosomal BMP synthase)
- CNTN1 (contactin 1)
- CRK (CRK proto-oncogene, adaptor protein)
- CRTAP (cartilage associated protein)
- CRTC3 (CREB regulated transcription coactivator 3)
- CRY2 (cryptochrome circadian regulator 2)
- DICER1 (dicer 1, ribonuclease III)
- EDA (ectodysplasin A)
- EML3 (EMAP like 3)
- ENSA (endosulfine alpha)
- EPN2 (epsin 2)
- ERLIN1 (ER lipid raft associated 1)
- EZH1 (enhancer of zeste 1 polycomb repressive complex 2 subunit)
- FNBP1 (formin binding protein 1)
- FRS3 (fibroblast growth factor receptor substrate 3)
- GADD45A (growth arrest and DNA damage inducible alpha)
- GDI2 (GDP dissociation inhibitor 2)
- GLO1 (glyoxalase I)
- GNAQ (G protein subunit alpha q)
- HNF4G (hepatocyte nuclear factor 4 gamma)
- HSD17B11 (hydroxysteroid 17-beta dehydrogenase 11)
- HSP90B1 (heat shock protein 90 beta family member 1)
- HSPH1 (heat shock protein family H (Hsp110) member 1)
- IGHM (immunoglobulin heavy constant mu)
- IL16 (interleukin 16)
- JUN (Jun proto-oncogene, AP-1 transcription factor subunit)
- LILRA6 (leukocyte immunoglobulin like receptor A6)
- LOX (lysyl oxidase)
- MELK (maternal embryonic leucine zipper kinase)
- NREP (neuronal regeneration related protein)
- PHGDH (phosphoglycerate dehydrogenase)
- PLS1 (plastin 1)
- PLSCR2 (phospholipid scramblase 2)
- PLSCR4 (phospholipid scramblase 4)
- PLXNA1 (plexin A1)
- PLXNB1 (plexin B1)
- PODXL (podocalyxin like)
- POLG2 (DNA polymerase gamma 2, accessory subunit)
- POLR2J (RNA polymerase II subunit J)
- POLR3F (RNA polymerase III subunit F)
- POP5 (POP5 ribonuclease P/MRP subunit)
- PRY (PTPN13 like Y-linked)
- RFPL2 (ret finger protein like 2)
- RFX1 (regulatory factor X1)
- RIMS2 (regulating synaptic membrane exocytosis 2)
- RITA1 (RBPJ interacting and tubulin associated 1)
- RNASEH2A (ribonuclease H2 subunit A)
- RPL39L (ribosomal protein L39 like)
- SLC29A1 (solute carrier family 29 member 1 (Augustine blood group))
- SLC30A10 (solute carrier family 30 member 10)
- SLC38A6 (solute carrier family 38 member 6)
- SLC38A7 (solute carrier family 38 member 7)
- SMARCD2 (SWI/SNF related BAF chromatin remodeling complex subunit D2)
- SNAPC3 (small nuclear RNA activating complex polypeptide 3)
- SOD2 (superoxide dismutase 2)
- SPINK2 (serine peptidase inhibitor Kazal type 2)
- SPPL2B (signal peptide peptidase like 2B)
- SQLE (squalene epoxidase)
- SRC (SRC proto-oncogene, non-receptor tyrosine kinase)
- SRPK3 (SRSF protein kinase 3)
- STIMATE (STIM activating enhancer)
- VEGFA (vascular endothelial growth factor A)
- ZNF586 (zinc finger protein 586)

Down-regulated or lower (31):
- RIPOR1 (RHO family interacting cell polarization regulator 1)
- APC2 (APC regulator of Wnt signaling pathway 2)
- EZH2 (enhancer of zeste 2 polycomb repressive complex 2 subunit)
- LINC01565 (long independently transcribed non-coding RNA 1565)
- BCKDHB (branched chain keto acid dehydrogenase E1 subunit beta)
- EED (embryonic ectoderm development)
- NRG1 (neuregulin 1)
- GRN (granulin precursor)
- BDH2 (3-hydroxybutyrate dehydrogenase 2)
- NPRL2 (NPR2 like, GATOR1 complex subunit)
- FXYD3 (FXYD domain containing ion transport regulator 3)
- CNOT4 (CCR4-NOT transcription complex subunit 4)
- RUVBL1 (RuvB like AAA ATPase 1)
- ARID5B (AT-rich interaction domain 5B)
- CCDC33 (coiled-coil domain containing 33)
- TMEM230 (transmembrane protein 230)
- LSM14A (LSM14A mRNA processing body assembly factor)
- BEND5 (BEN domain containing 5)
- ATF1 (activating transcription factor 1)
- CCDC40 (coiled-coil domain 40 molecular ruler complex subunit)
- NPRL3 (NPR3 like, GATOR1 complex subunit)
- CARMIL1 (capping protein regulator and myosin 1 linker 1)
- ALOX5AP (arachidonate 5-lipoxygenase activating protein)
- HNRNPH3 (heterogeneous nuclear ribonucleoprotein H3)
- SH3BP5 (SH3 domain binding protein 5)
- CGA (glycoprotein hormones, alpha polypeptide)
- GP2 (glycoprotein 2)
- ADM (adrenomedullin)
- ADAM22 (ADAM metallopeptidase domain 22)
- BMP7 (bone morphogenetic protein 7)
- BCLAF1 (BCL2 associated transcription factor 1)

Set: CPC007 PC3 6H-geldanamycin-10.0
